# Doxorubicin (hydrochloride)_NCI-H460

Organism: Homo sapiens
Source: Harmonizome dataset Tahoe Therapeutics Tahoe 100M Perturbation Atlas
Set type: drug perturbation
Association: gene-drug perturbation associations by differential expression of gene following drug perturbation
Measurement: gene expression by RNA-seq

Doxorubicin (hydrochloride) perturbation in NCI-H460 cell line (Tahoe Therapeutics)

Increased expression (100):
MDM2, POLR2A, GPHN, SMOC1, ASCC3, PTPRG, REV3L, KDM6A, FLNA, DDX5, HDAC4, MAST4, TNFRSF10B, XPR1, FBXO22, AK1, ABTB2, ARID4B, CSNK1G1, OGA, FLRT2, GLS2, NTN1, XPC, TEAD1,
CD46, PTPRK, TIGAR, ARL15, APAF1, UBASH3B, CASK, TMEM117, FBXW7, KLHL29, NOPCHAP1, SLC5A3, MON2, POLH, HELZ, PRKCA, SLC30A1, RRM2B, CENPP, SRPK2, TLE4, ADAM23, MED13L, ERO1B, LARGE1,
DDB2, ETNK1, SERINC5, PRRC2B, RC3H1, ZSWIM6, WDR43, FDXR, AP1S3, E2F7, PPM1D, USP15, ITFG1, SPECC1, PBX3, CERS6, ZMAT3, SDK1, CAMTA1, DERA, CEP95, MED13, HSPA4L, TNFRSF10D, TOP1,
PID1, CYTH1, OLA1, SESN1, MORC4, HIVEP2, ATAD2B, GADD45A, BTAF1, ERC1, HSD17B12, ITPR2, CARD16, MLEC, SIPA1L2, TAF3, CEP85L, EEF1A1, RALGAPB, DDX3Y, HYCC1, FUS, TANC1, SHOC2, LRPPRC

Decreased expression (100):
PDE4D, GAPDH, CD55, FN1, PSD3, TMSB10, HSP90B1, VIM, ASPH, PTMA, COL5A2, EFNA5, CDH11, RASSF8, IGFBP3, SMYD3, RPS6, FTL, GDA, LIMCH1, CYP1B1, PITPNC1, MAML3, RPLP1, MYOF,
MT2A, TM4SF1, ADAMTS6, HSPA5, SEMA3A, PDE3A, PLCB1, P3H2, HSPD1, RPL37A, RPL35A, RPS12, PDE10A, SLC44A1, BASP1, CDH13, TPT1, RPS8, RPL26, PGK1, S100A6, NPAS2, RPL31, RPL12, RPS3,
HSP90AA1, SPOCK1, ENO1, LDHA, NRCAM, RPL19, PDGFA, PRKN, SLC2A3, SLC38A2, RPS19, PTPN12, NAMPT, SLC7A11, RPS27A, B2M, EIF1, TRIO, COL8A1, DPP10, RGS2, RPL34, DGKD, FNDC3B, PLEKHA5,
RPL23, HSP90AB1, ACTG1, RPL36, RBMS3, RPL9, LRRFIP1, ELL2, SH3KBP1, RTN1, RPS14, RPS23, TFPI2, FLNB, RPS27, SERPINE2, DST, LSAMP, RACK1, NCOA7, DDIT4, RPLP0, CENPF, DCBLD2, PBX1
